Organism: Homo sapiens
Source: Enrichr library RNAseq Automatic GEO Signatures Human
Set type: genes differentially expressed between conditions of a GEO RNA-seq study

Up-regulated or higher (250):
ABTB3, AC016734.2, ACTG1P17, ACVR1, ADAMTS9, ADGRA2, ADRB1, AFF2, AKAP12, ALDH1A1, ANKRD31, ANKRD42, APCDD1, ARHGEF2, ARMCX2, AXIN2, BCHE, BLMH, BMP3, BRD8, C19orf44, C5, C6, CABP1, CACHD1,
CASP8AP2, CCNF, CCNG2, CCNT1, CDH12, CDH19, CDH6, CDKN1B, CECR2, CENPC, CEP290, CHL1, CHMP4C, CHN2, CNTN6, COG5, COL4A5, COL6A6, COL8A1, CRYBG3, CTNNA3, CTTNBP2, CYP39A1, DCP2, DCT,
DGKI, DKK2, DMRT2, DMRT3, DNAAF11, DNAI4, DUSP19, DZIP3, EED, EIF4A2, ENC1, FAM110C, FAM184A, FGF10, FHOD3, FUBP1, G2E3, GADD45G, GAPDHP72, GASK1A, GATA6, GPC3, GXYLT2, GZF1, H4C11,
H4C5, HAND2, HCAR1, HDAC5, HOXA3, HOXA4, HOXA5, HOXA6, HOXA7, HOXA9, HOXB3, HOXB6, HOXB7, HOXB8, HOXD3, HOXD4, HOXD8, HS3ST1, IFT88, ITGA9, JAK2, KLLN, LDOC1, LEMD3, LIN54,
LIN9, LINS1, LRP1B, MAB21L1, MACROD2, MARK1, MEIS1, MEIS2, MGA, MOB3B, MOB3C, MPHOSPH8, MSL1, MTREX, MYH10, NAB1, NAP1L2, NAPB, NBL1, NCAM1, NDST2, NET1, NFXL1, NNAT, NOS3,
NPR1, NR1D2, NR2F1, OTUD6B, PAXBP1, PCDH12, PCDH18, PCDHAC2, PDZRN3, PHLDB2, PLAG1, PLEKHH3, PLPP3, PLXNB3, PNN, PPP1R14A, PRELP, PREX2, PRIMA1, PRND, PROKR1, PRSS40A, PTPN4, RARB, RBM39,
RBM7, RCL1, RFTN2, RGS17, RGS22, RHOBTB1, RIC1, RLF, RP11-211A18.2, RP11-274J7.3, RP11-298I3.5, RP11-313J2.1, RP11-366M4.11, RPS4XP14, RRAGB, RSPO3, S100PBP, SANBR, SART3, SC5D, SCAF11, SCHIP1, SCN11A, SCN2A, SCN3A,
SEC24B, SEL1L2, SELENOW, SERBP1, SERTAD4BP, SESN1, SF3B3, SFRP1, SH3D19, SH3YL1, SKAP2, SKIDA1, SLC44A2, SMARCA1, SMIM10L2A, SRBD1, SREK1, STAMBPL1, SULF1, TAF1A, TBCK, TBX3, TCF15, TDRP, THUMPD1,
TLR3, TMEM100, TSHR, TTLL7, UBR5, ULK4P1, UNC119B, UNC5C, USP37, UTRN, VEGFC, WDPCP, WDR48, WHAMMP3, WNT11, XKR6, YTHDC1, ZBTB1, ZBTB2, ZBTB5, ZDBF2, ZFP14, ZHX2, ZMYM1, ZMYM5,
ZNF10, ZNF133, ZNF14, ZNF189, ZNF202, ZNF204P, ZNF208, ZNF214, ZNF3, ZNF426, ZNF518A, ZNF546, ZNF572, ZNF608, ZNF676, ZNF728, ZNF74, ZNF780B, ZNF799, ZNF813, ZNF835, ZNF883, ZPR1P1, ZSWIM9, ZYG11A

Down-regulated or lower (250):
C18orf32, SOS1, TLE2, KLHL29, PEMT, GMIP, SDF4, MARK2P9, AFAP1, SLC22A15, RNASET2, PTGFR, CYSLTR2, JPT1, PTH2R, UGT1A7, CES2, NOX4, RUNX3, RAB6B, PFKFB2, RGS13, LRRTM4, MAP2K1, GSTK1,
RBP4, MGAT3, DAPP1, SIM1, STARD10, CMTM4, HSPB7, FGD3, RTKN2, TRAF3IP3, SIX2, SGPL1, CYB5R3, NUP210, LONP1, SCO2, RGS20, MRPL4, ZNF541, SPON2, SNX8, NCALD, CHAD, ESRRG, PLCD1,
COL6A1, HOXA11, ABC12-47964100C23.1, ERCC2, OXT, SCPEP1, ZNF365, CRYBG1, PHACTR3, AOC2, FAM171A1, SLC1A4, ACKR4, FCMR, CHAC1, ADCK2, ALG14, HPD, SIPA1L1, TMEM175, DECR1, PTPRU, ATP8A2P1, LAMC3, C1QTNF3-AMACR,
BID, CD72, FBLIM1, ADAM9, VDR, STK38, DUSP10, CD248, NOAZFP, CSMD2, PKM, CLCN7, PLPP5, PPIP5K1, MAP1A, AJUBA, GCNT2, WWP2, STK17B, RP11-295K3.1, ADM, ALDH3B1, RBM38, FGF1, SLC27A4,
TPD52, PIGT, LMO4, SGK2, DLGAP4, HOXC10, VPS18, METRNL, KLHDC7A, NTNG1, C10orf90, SALL1, SCCPDH, MAFB, CD9, NMT2, CIZ1, CLIP1, METTL8, ACBD4, HOXC12, KRT8, CACNA2D1, REEP6, CSN1S1,
RENBP, ZZEF1, FAM50B, SYNDIG1, VN1R53P, MOCOS, SLC41A2, TUFT1, MMACHC, GDF10, PRKAG2, ACSF2, CASTOR3P, ATP10A, COL12A1, RPP25, TBX15, AC069368.3, SHOX2, LRRC8E, ATP8B4, CENPO, SLC22A12, ANKRD30A, SCUBE1,
MYL9, CD247, KCNA2, LILRB2, SLC7A8, GLI1, APOBR, HAVCR2, TLE5, PLA2G2A, TSHZ2, KCNK3, CYP11A1, KRT18, TLCD4-RWDD3, GPLD1, SLC22A5, PRDM8, BBLN, ANXA11, FMNL1, SLC67A1, TMEM139, GBP5, HMGB3,
TXNRD2, NECTIN1, B4GALT7, TWF2, DCAF4L1, ACAA2, XYLT1, ELOVL3, ENDOG, AP2M1, HPGD, RNPEPL1, EEF1E1, USP2, NCF1C, TRAC, CTD-2083E4.5, ZMYND15, ZIC4, TAOK3, NKG7, MTMR12, FCGR1A, ALDH5A1, ANKDD1A,
CSMD1, MYO5A, RSRC1, RCC1, MYEOV, GMPR, FCHO1, INSYN1, IL34, CNDP2, PLIN2, ENTPD5, ITM2B, AGPAT3, DNASE2, STN1, AMPD3, CNTN4, BOLA2, SRPX2, EPB41L1, STIMATE-MUSTN1, ZYX, FCGBP, EGFL6,
PXDC1, SLC47A1, TBC1D10C, HOXA13, ALAS1, PALLD, GPR155, CDYL2, HEXD, GREB1, GOT2, SLC9A7, FMO3, F5, PRF1, PDLIM4, DENND1A, RP11-407P15.2, DLEC1, OAF, SERINC2, WAS, NLN, FUCA2, CST3

Set: Premenauposal Women Subcutaneous Fat GSE143448 1
Study: GSE143448
